Organism: Mus musculus
Source: Enrichr library RNAseq Automatic GEO Signatures Mouse
Set type: genes differentially expressed between conditions of a GEO RNA-seq study

Up-regulated or higher (250):
1700020L24Rik, AA986860, Acot4, Acox2, Adgrf1, Agfg2, Agps, AI661453, Alpl, Ankrd1, Apol7a, Aqp3, Arhgap8, Arid3a, Atosb, Atp6v0c, AW011738, Bend3, Bend7, C3, Capn5, Casz1, Cblc, Cbx4, Ccnb1,
Ccnf, Cd177, Cd72, Cdc20, Cdc25a, Cdc42ep4, Cdca2, Cdca3, Cdk18, Cdkn3, Cenpb, Cenpf, Cenpm, Chd3, Cip2a, Ckap2, Ckap2l, Clca2, Cldn23, Cln6, Cptp, Cwf19l1, Cyp1a1, D7Ertd443e, Dagla,
Desi1, Dhrs11, Dhrs13, Dkkl1, Dnah11, Duox1, Duoxa1, Dusp7, E2f8, Efs, Lbp, Entrep1, Epop, Ercc2, Esrp2, Esyt3, Extl1, Fads6, Fanca, Fbxl14, Fbxl15, Fes, Foxm1, Foxs1, Furin,
Galnt3, Garem1, Gclc, Gjb2, Glrb, Gm13669, Gse1, Hivep3, Hmga1, Hunk, I830077J02Rik, Id2, Ighv1-5, Ighv1-72, Ighv2-2, Ighv9-3, Igkv3-4, Igkv9-124, Igsf8, Il17rc, IL1F9, Il1rap, Il20rb, Ilrun, Irf2bpl,
Irx3os, Itpripl1, Kcnj15, Kcnn4, Kctd14, Kif11, Kif14, Kif18b, Kif2c, Klf13, Klf5, Klrb1b, Knstrn, Kntc1, Krt78, Ldlrad3, Lep, Lipa, Llgl2, Lrfn1, Lrrc75b, Lrrc8e, Ly6e, Man1c1, Map3k1,
Map3k9, Marchf9, Mbd1, Lpcat4, Mdfi, Meig1, Met, Mfap3l, Mid1, Mindy1, Mmp25, Mrgprc2-ps, Pip, Mtmr10, Muc20, Myrf, Ncoa4-ps, Niban2, Nod2, Nol4l, Nuf2, Ocstamp, Ogfrl1, Omp, Or11m3,
Orm1, Orm2, P3h2, Padi4, Pald1, Pbx2, Pced1b, Pdxk, Pemt, Pex5, Pgd, Pigo, Plekhf1, Plekhn1, Plk1, Plp2rt, Poc1a, Ppp1r13l, Prodh, Prol1, Prr5, Prss53, Ptprz1, Pwwp2b, Rab11fip4,
Rab11fip5, Rap1gap2, Rasgrp1, Rassf7, Rassf9, Rbm48, Reep6, Rgl2, Rhbdf1, Rnf185, Rnf225, Saa2, Saa3, Sack1g, Satb2, Scd3, Scly, Scnn1g, Sdr42e1, Sfxn3, Sgms1, Sh3bgrl2, Shisa7, Sidt1, Skida1,
Slc11a2, Slc18a1, Slc1a1, Slc25a35, Slc25a48, Slc27a4, Slc29a1, Slc35e4, Slc38a3, Slc5a5, Slc75a1, Slc7a6, Smg9, Snx15, Spart, Spns2, Stap2, Stk35, Syvn1, Tbkbp1, Tfap2c, Thg1l, Tjp3, Tmem181b-ps, Tmem50b,
Tmem54, Tmem82, Tmprss4, Tnfrsf11a, Tnfrsf22, Traf4, Trim16, Trim6, Tsku, Txnrd1, Unc119b, Unc45a, Unkl, Upk2, Usp43, Zbtb22, Zbtb24, Zbtb42, Zbtb7b, Zc3h12d, Zdhhc9, Zfp217, Zfp972, Zfpm1, Zswim5

Down-regulated or lower (246):
Tspan8, Rad9b, Dync2li1, Wfdc1, Trpc1, Atl1, Klf6, Klhdc1, Igkv6-13, Edn1, Prxl2b, Cyp2j6, Ntng1, Ncoa4, Ighv8-8, Hadh, Usp28, Trhde, Ca8, Rcbtb2, Gstt2, Gnao1, Fgf13, Fabp5, Popdc1,
Ier3, Tpsb2, Wwtr1, Gdf5, Cd59a, Crem, Lrrc57, Calhm5, Ndn, Gm3636, Hoxc4, Gem, Cdkn1c, Synpo2l, Clmb, Esrrb, H2bc6, Tsga10, Mtrf1, Plekhb1, Aldh1a7, Osgepl1, Sypl2, Plp1, Slc18a2,
Igkv8-28, GM15440, Hoxd8, Sorcs1, Ccl24, Hacl1, Actn2, Ankrd23, Ighv1-75, Exoc6, Kcnj11, Dusp16, Pir, Mal, Tmod2, Pot1a, Ptn, Mxi1, Jun, Apod, Pttg1, Samd4, Zfp108, Tmem179, Map2k6,
Gstk1, 6820431F20Rik, Mtmr7, Gm14443, Gm17132, C1qtnf12, Fgfrl1, Col20a1, Igkj2, Pcbp3, Xlr3b, Atp6v1c2, Eml1, Hmgn2-ps, Rarb, Pigh, Pcolce2, Irak1bp1, Sec31b, Mapk1ip1, Tbc1d19, Iftap, P2rx6, Nt5e, Macroh2a2,
F8, Ripor2, Txnip, Shisa4, Pygl, Fam120c, Trim55, Klhl8, Irf4, Tmem182, Igkv1-110, Pcdhb20, Chn1, Zfp773, Rlig1, Grem2, Mgme1, Pde4b, Gdf10, Lmod3, Nicn1, Wfdc18, Cldn19, Alpk2, Panx1,
Pm20d2, Nipa1, Sv2c, Iglc3, Gsta4, Mss51, Kcnq5, Ighj2, Mmp9, Emc9, Btbd1, Arrdc4, Ighv1-14, Adcy2, Rida, Smco1, Nqo2, Rmdn2, Ppargc1a, Spopl, Slf1, Tm4sf1, Plac9, Tmlhe, Gpt,
Eepd1, Ntn1, Mtcp1, Mcpt4, Gstm4, Epm2a, Cpq, Fndc5, Pcdhb4, Zfp383, Lin52, Pgr, Hhatl, Txlng, Nradd, Reln, Ubxn2b, Ighv1-81, Inmt, Mstn, Rpl3l, Mpp3, Adora2a, Snx10, Tppp3,
Gipc2, Pcp4l1, Gramd4, Gm29397, Zfp248, Hebp2, Txndc16, Snai2, Nphp1, Zfp365, Grk1, Khdrbs3, Btbd8, GM42641, Adamts20, Fsd1l, Cep68, Sobp, Neu2, Abat, Sln, Enpp2, Clic5, Exd2, Mapk8,
Clybl, Cytl1, Ccdc82, Plpp1, Dusp8, Ccdc3, Ighg2c, Tfcp2l1, Dnajb4, Smtnl1, Tmem254, Lzts1, Tnfaip8, Myl6b, Cdk17, Bche, Ppp1r2, Ldhb, Cpa3, Mrpl47, Fam110b, Fxyd2, Sgms2, Msantd3, Zfp758,
Trim72, Gnai1, Sccpdh, Syt15, Ablim2, Cma1, Itm2a, Fggy, Tmt1a, Armcx3, Sgcd, Gna14, Lrp4, Ppp1r14c, Arhgap24, Igkv1-117, Arhgef9, Cda, Scoc, Cd209d, Pde4d

Gene list: Involution Requires C-Jun N-Terminal GSE89495 1
Study: GSE89495
